Organism: Homo sapiens
Source: Harmonizome dataset CMAP Signatures of Differentially Expressed Genes for Small Molecules
Set type: small molecule perturbation
Association: gene-small molecule associations by differential expression of gene following small molecule perturbation
Measurement: gene expression by microarray

Increased expression (96):
- MMP19 (matrix metallopeptidase 19)
- KCNS1 (potassium voltage-gated channel modifier subfamily S member 1)
- MZF1 (myeloid zinc finger 1)
- ERAP1 (endoplasmic reticulum aminopeptidase 1)
- TM4SF4 (transmembrane 4 L six family member 4)
- FCGR2C (Fc gamma receptor IIc (gene/pseudogene))
- EDA (ectodysplasin A)
- CD70 (CD70 molecule)
- SRD5A2 (steroid 5 alpha-reductase 2)
- PTPRM (protein tyrosine phosphatase receptor type M)
- LRCH4 (leucine rich repeats and calponin homology domain containing 4)
- EPX (eosinophil peroxidase)
- LILRB4 (leukocyte immunoglobulin like receptor B4)
- SLC11A1 (solute carrier family 11 member 1)
- ADRA1A (adrenoceptor alpha 1A)
- NEAT1 (nuclear paraspeckle assembly transcript 1)
- RORC (RAR related orphan receptor C)
- IL23A (interleukin 23 subunit alpha)
- SPTLC3 (serine palmitoyltransferase long chain base subunit 3)
- COL5A2 (collagen type V alpha 2 chain)
- GSK3A (glycogen synthase kinase 3 alpha)
- RTN2 (reticulon 2)
- TBC1D1 (TBC1 domain family member 1)
- CIZ1 (CDKN1A interacting zinc finger protein 1)
- NPHS1 (NPHS1 adhesion molecule, nephrin)
- HLF (HLF transcription factor, PAR bZIP family member)
- TSC22D4 (TSC22 domain family member 4)
- ARHGEF28 (Rho guanine nucleotide exchange factor 28)
- PIEZO2 (piezo type mechanosensitive ion channel component 2)
- CEND1 (cell cycle exit and neuronal differentiation 1)
- AGT (angiotensinogen)
- MUC5AC (mucin 5AC, oligomeric mucus/gel-forming)
- HEMK1 (HemK methyltransferase 1, mitochondrial release factors N(5)-glutamine)
- AADAC (arylacetamide deacetylase)
- NLRP3 (NLR family pyrin domain containing 3)
- NEB (nebulin)
- CEACAM1 (CEA cell adhesion molecule 1)
- TM4SF5 (transmembrane 4 L six family member 5)
- CD52 (CD52 molecule)
- CAMKV (CaM kinase like vesicle associated)
- CUL3 (cullin 3)
- LILRB3 (leukocyte immunoglobulin like receptor B3)
- FUT6 (fucosyltransferase 6)
- MNDA (myeloid cell nuclear differentiation antigen)
- RHBG (Rh family B glycoprotein)
- TKTL1 (transketolase like 1)
- IFNW1 (interferon omega 1)
- PRDM10 (PR/SET domain 10)
- CXCR4 (C-X-C motif chemokine receptor 4)
- FCER1A (Fc epsilon receptor Ia)
- RCE1 (Ras converting CAAX endopeptidase 1)
- ELL2 (elongation factor for RNA polymerase II 2)
- NR2E3 (nuclear receptor subfamily 2 group E member 3)
- KHDRBS2 (KH RNA binding domain containing, signal transduction associated 2)
- E2F2 (E2F transcription factor 2)
- THAP3 (THAP domain containing 3)
- CR1 (complement C3b/C4b receptor 1 (Knops blood group))
- NEUROG2 (neurogenin 2)
- RPL23AP32 (ribosomal protein L23a pseudogene 32)
- LAMB4 (laminin subunit beta 4)
- TRAK1 (trafficking kinesin protein 1)
- HNF1A (HNF1 homeobox A)
- SSX1 (SSX family member 1)
- HBB (hemoglobin subunit beta)
- NIPAL3 (NIPA like domain containing 3)
- RNPEPL1 (arginyl aminopeptidase like 1)
- ZNF215 (zinc finger protein 215)
- S100A1 (S100 calcium binding protein A1)
- PLA2G4C (phospholipase A2 group IVC)
- ADGRB2 (adhesion G protein-coupled receptor B2)
- ERC2-IT1 (ERC2 intronic transcript 1)
- DUX1 (double homeobox 1)
- UTS2 (urotensin 2)
- SLC1A7 (solute carrier family 1 member 7)
- MAGEA6 (MAGE family member A6)
- CNTNAP2 (contactin associated protein 2)
- PART1 (prostate androgen-regulated transcript 1)
- LRRN3 (leucine rich repeat neuronal 3)
- TNP2 (transition protein 2)
- MATN1 (matrilin 1)
- MPL (MPL proto-oncogene, thrombopoietin receptor)
- NAG18
- A4GNT (alpha-1,4-N-acetylglucosaminyltransferase)
- SLC48A1 (solute carrier family 48 member 1)
- RGS12 (regulator of G protein signaling 12)
- GIMAP6 (GTPase, IMAP family member 6)
- RNF126P1 (ring finger protein 126 pseudogene 1)
- CHI3L1 (chitinase 3 like 1)
- STMN2 (stathmin 2)
- ATN1 (atrophin 1)
- HNRNPD (heterogeneous nuclear ribonucleoprotein D)
- GRIN2A (glutamate ionotropic receptor NMDA type subunit 2A)
- NTS (neurotensin)
- PLAAT1 (phospholipase A and acyltransferase 1)
- ZFP2 (ZFP2 zinc finger protein)
- BIN1 (bridging integrator 1)

Decreased expression (98):
HSPBAP1, NPIPB3, BBS7, SLC41A3, ZNF184, AKR1C2, SGK1, PRKX, NAA38, CLDN15, NOL12, INO80D, ASB7, H2AC11, RALGPS2, PCDHA9, ASPHD1, EGR3, TTF2, ZNF480, CEBPA, SEC24B, MAP3K1, RAD51AP1, TICAM1,
TRAPPC14, ADGRA3, NDST2, LINS1, ZBTB3, IER3, PALS2, MPPED2, POMT2, TPST2, METTL16, ASAP1-IT1, GLCE, PIK3R2, SLC6A14, RASGRP1, POLR3D, MYO1D, HLA-DRB1, ZNF468, RPIA, GPR19, CA5BP1, USB1, RASSF1,
ZNF239, CHML, BCL9, THNSL1, NPY1R, ACTL8, BPHL, CHKB, CDK3, STEEP1, PROS1, NOD1, H2AC13, ACSF2, EHMT1, ARTN, GCHFR, TDRD1, MYBL1, MTCL1, TGDS, H4C4, ZNHIT2, ZNF34, F3,
STRN, RNF121, ZNF767P, IL15RA, ADM, CXCL12, ARHGDIB, MICOS10P1, ZNF189, SPAG4, HS3ST3A1, WDR3, PRPH, MAN1A1, STRA6, SYBU, MRM1, NOL10, FYCO1, EPHA2, E2F6, RHOBTB1, NPL

Gene set: solasodine-6025
